Organism: Homo sapiens
Source: Enrichr library HDSigDB Human 2021
Set type: gene signatures collected for Huntington's disease research
Resource: https://www.hdinhd.org/

Genes (71):
MKI67, TACC3, BIRC5, DAZ3, BUB1, CKAP2, SKA1, PMF1-BGLAP, CIP2A, H2AC4, NUF2, RRM2, AURKA, MCM5, TYMS, TMEM97, PMF1, TTBK2, KIF18A, KIF11, UBE2C, CDCA2, CENPM, DAZ2, MIIP,
RACGAP1, NDC80, PBK, NUSAP1, CCNA2, CKS2, SGO1, CENPW, CDK1, NCAPH, FEN1, NCAPG, CENPA, SPC25, KNSTRN, CKAP2L, SHCBP1, PRC1, KIF15, AURKB, KIF20B, MELK, CENPE, H2AC8, DAZ1,
CDC20, PRIM1, CCNB1, DAZ4, ECT2, FAM111A, CCNB2, MIS18BP1, CENPF, DAZL, CDCA8, INCENP, PIMREG, RFC4, SPC24, CDCA3, KIF22, FBXO5, HMMR, NCAPG2, ASPM

Gene set: OPC1cyc Oligodendrocyte Precursor Cell Markers PMID30078729
Study: PMID:30078729
